Organism: Homo sapiens
Source: Enrichr library Disease Perturbations from GEO
Set type: genes differentially expressed in disease samples or models against controls
Resource: http://www.ncbi.nlm.nih.gov/geo/

Up-regulated or higher (292):
A2M, ACTB, ACTG1, ACTR3, ADA2, ADAMDEC1, ADD3, AIDA, AKR1B1, ANXA2, ANXA2P2, AP1S2, APOC1, APOE, ARHGAP45, ARHGDIB, ARHGEF6, ARL6IP1, ARPC1B, ARPC2, ASAH1, ATP5MK, ATP6AP2, B2M, BASP1,
BLNK, BMI1, BTBD1, BTN3A2, C16orf54, C1QA, C1QB, C1QC, C3, C3AR1, CALM2, CAP1, CAPG, CCL18, CCL19, CCL5, CD14, CD2, CD27, CD3D, CD52, CD53, CD74, CD83, CDC42SE2,
CDKN1B, CDV3, CFL1, CIAO2A, COMMD8, CORO1A, COTL1, CPVL, CREBL2, CRLF3, CSF2RB, CTHRC1, CTSB, CTSH, CTSS, CXCL10, CXCL13, CXCL9, CXCR4, CYFIP1, DCAF6, DDX17, DDX5, DEK, DHRS9,
DHX15, DNAJB9, DPM1, DPYSL2, EEF1B2, EMB, EPS15, EVI2A, EVI2B, FABP5, FCHO2, FGL2, FKBP5, FTH1, FTH1P5, FTL, GIMAP2, GNA13, GNG10, GOLGA8H, GPNMB, GPR137B, GPR34, GPX1, GSAP,
GTF3A, GZMA, GZMK, H3P6, HBA1, HBB, HCLS1, HERPUD1, HIF1A, HLA-A, HLA-B, HLA-C, HLA-DMA, HLA-DMB, HLA-DPA1, HLA-DQA1, HLA-DQB1, HLA-DRA, HLA-DRB1, HLA-DRB4, HLA-DRB5, HLA-E, HLA-F, HLA-G, HLA-J,
HMGB1, HMGN1, HMGN2, HMGN3, HMGN4, HNRNPA1, HNRNPA1P10, HNRNPH1, HSD17B11, IFI30, IFITM1, IFITM2, IFNGR1, IGHG2, IGHV3-23, IGHV4-31, IGKC, IGKV1-5, IGKV1OR2-108, IGKV3D-15, IGSF6, IL10RA, IL7R, IRF8, ISCU,
ITGB2, JCHAIN, KCTD12, KHDC4, KLRB1, LAP3, LAPTM5, LBR, LCP1, LGALS1, LGMN, LIPA, LOC100133583, LOC100133862, LOC100505937, LOC652493, LTA4H, LTF, LY86, LY96, LYZ, MAFB, MALAT1, MFSD1, MICU2,
MLIP, MMP7, MMP9, MORF4L1, MPEG1, MS4A1, MS4A6A, MS4A7, MSN, MTPN, MUC19, MYCBP2, MYL12A, NACA4P, NBPF10, NBPF14, NBPF15, NCOA4, NDUFB5, NEAT1, NPC2, NPM1, PABPC4, PAN3, PIP,
PITPNB, PLA2G7, PNRC1, POU2AF1, PPA1, PPP1CC, PPT1, PRDX1, PSMB9, PSME1, PSME2, PTGDS, PTPRC, PTPRO, RAB31, RAC2, RAP1B, RAP2B, RASSF2, RGL1, RGPD8, RNASE6, RPL10A, RPL21, RPL22,
RPL32, RPL34, RPS13, RPS20, RPS26, RPS27, RPS29, RPS3A, RSRP1, RTRAF, S100A4, S100P, SAMHD1, SARAF, SAT1, SCGB2A2, SDCBP, SELENOK, SELENOP, SELL, SF3B1, SGK1, SH3BGRL, SLC18B1, SLC38A6,
SLC40A1, SLC7A7, SNRPG, SNX10, SNX3, SPCS2P4, SRGN, STAT1, STATH, SUB1, SUMO2, SYNE3, TAP1, TENT5C, TFRC, TGFBI, THAP12, TMA7, TMEM123, TMEM255A, TMSB10, TMSB4X, TNFAIP8, TNFRSF17, TNFSF13B,
TRAC, TRBC1, TRIM22, TUBA1A, TXNDC5, TYROBP, UBD, UBE2L6, UCP2, VAMP7, VCAM1, VIM, VOPP1, XIST, YWHAG, ZFP36L2, ZG16B

Down-regulated or lower (308):
ABLIM1, ACADVL, AGR2, ALDH2, ALDH9A1, ALDOA, AMY1A, ANG, ANXA3, APOD, APP, AQP3, AQP5, ASS1, ATF4, ATP1A1, ATP1B1, ATP5F1B, ATP5MC2, ATP5MJ, ATP5PF, ATP6AP1, ATP6V0E2, ATRAID, AZGP1,
BACE2, BCAP31, BEX3, BPIFB1, BPIFB2, BSCL2, C6orf58, CALML5, CANT1, CBR3, CCL28, CD151, CD24, CD59, CD63, CD81, CD9, CDC42EP5, CDH1, CDK2AP1, CEACAM6, CES1, CFD, CHCHD2, CKAP4,
CKMT1A, CLDN10, CLDN7, CLIC1, CLSTN1, COX5B, COX6A1, COX7A2, COX8A, COXFA4, CPE, CRACR2B, CREB3L4, CRELD2, CRISP3, CSNK2B, CSRP1, CST3, CTSF, CUEDC2, CUTA, CYB5R2, CYC1, CYP4X1, DAP,
DBI, DCXR, DDOST, DEFB1, DHCR24, DLK1, DSTN, DTX4, DUSP6, ECH1, ECHS1, EDF1, EEF1G, EEF2, EIF2AK1, EIF3CL, EIF4H, ELAPOR1, ENTPD3, EPB41L4A-AS1, EPCAM, ERP29, ETFB, FAM3D, FAU,
FCGBP, FDFT1, FIS1, FKBP2, FMOD, FOLR1, FOXC1, FOXQ1, FXYD3, GABARAP, GALNT12, GAPDH, GCNT3, GFUS, GGCT, GMDS, GNB2, GOLM1, GRN, H3-3B, HEBP2, HEXB, HINT2, HMGCS2, HPSE,
HSP90AA1, HSP90AB1, HSPA1A, HSPB1, HTRA1, IGLC7, IGLL3P, IGLV2-23, IRX3, JTB, KCNN4, KDELR1, KDELR2, KIAA0319L, KLK11, KLK12, KRT14, KRT15, KRT17, KRT18, KRT19, KRT5, KRT8, KRTCAP3, LCN2,
LDOC1, LGALS3BP, LPO, LRP11, LSR, MAGED1, MANSC1, MB, MGLL, MGST2, MIF, MKNK2, MLF2, MSLN, MT-CO3, MT-ND3, MTCH1, MUC5B, MYDGF, MYO5C, NACA, NANS, NDRG1, NDRG2, NDUFA1,
NDUFA13, NDUFA3, NDUFB9, NDUFC1, NDUFC2, NDUFS5, NDUFS6, NHERF1, NKX2-3, NKX3-1, NME1-NME2, NOP53, NPDC1, NUCB2, OAT, ODAM, OS9, OST4, P4HB, PABPC3, PAM, PCYOX1, PDLIM1, PEBP1, PHB2,
PHGDH, PIGR, PLPP2, PPIB, PPP1R1B, PRDX4, PRDX5, PROM1, PRR4, PRSS23, PRSS8, PSMB5, QARS, RAB13, RAB1B, RAB25, RABAC1, RACK1, RHCE, RNASE4, RNASEK, RPL13, RPL13A, RPL13AP6, RPL24,
RPL3, RPL30, RPL35, RPL35A, RPL36, RPL4, RPL41, RPL8, RPLP0, RPLP0P6, RPLP2, RPS15, RPS6, RPS8, RPS9, SCGB2A1, SCGB3A1, SCNN1A, SDC4, SEC11C, SEC13, SEC31B, SELENOW, SERPINA3, SFN,
SH3BGRL2, SH3BP4, SLC13A2, SLC25A3, SLC25A5, SLC25A6, SLC26A2, SLITRK6, SLPI, SMDT1, SNHG8, SOD1, SPDEF, SPINT2, SSR4, ST6GALNAC1, STARD10, STK39, STUB1, SYNGR2, TACSTD2, TAGLN2, TCEA3, TCN1, TENT5A,
TFF3, TIMP1, TM9SF2, TMBIM6, TMC4, TMED3, TMEM125, TMEM147, TMEM178A, TMEM205, TMEM258, TMEM98, TOB1, TPD52L1, TPI1, TRIM29, TSPAN1, TSPAN13, TSPAN6, TSPAN8, TSPO, TSTD1, TUBB3, TUBB4B, UQCRC1,
UQCRFS1, UQCRH, UQCRQ, UXT, VDAC2, VKORC1, VPS37B, VPS51

Gene set: Sjogren's syndrome DOID-12894 human GSE23117 sample 889
Study: GSE23117
